Berbamine_A-172
Homo sapiens, Harmonizome dataset Tahoe Therapeutics Tahoe 100M Perturbation Atlas

Berbamine perturbation in A-172 cell line (Tahoe Therapeutics)

Set type: drug perturbation
Association: gene-drug perturbation associations by differential expression of gene following drug perturbation
Measurement: gene expression by RNA-seq

Increased expression (100):
- SERPINE1 (serpin family E member 1)
- PODXL (podocalyxin like)
- IGFBP3 (insulin like growth factor binding protein 3)
- TMSB10 (thymosin beta 10)
- KCNMA1 (potassium calcium-activated channel subfamily M alpha 1)
- AHNAK (AHNAK nucleoprotein)
- TRIO (trio Rho guanine nucleotide exchange factor)
- ITGA5 (integrin subunit alpha 5)
- SLC39A11 (solute carrier family 39 member 11)
- AKAP12 (A-kinase anchoring protein 12)
- NAV1 (neuron navigator 1)
- AUTS2 (activator of transcription and developmental regulator AUTS2)
- HLA-B (major histocompatibility complex, class I, B)
- NAV2 (neuron navigator 2)
- BHLHE40 (basic helix-loop-helix family member e40)
- FBXL7 (F-box and leucine rich repeat protein 7)
- CSTB (cystatin B)
- SRRM2 (serine/arginine repetitive matrix 2)
- NCOR2 (nuclear receptor corepressor 2)
- FLNB (filamin B)
- PLEC (plectin)
- P4HB (prolyl 4-hydroxylase subunit beta)
- LOXL2 (lysyl oxidase like 2)
- MSI2 (musashi RNA binding protein 2)
- COL7A1 (collagen type VII alpha 1 chain)
- ZEB1 (zinc finger E-box binding homeobox 1)
- EIF1 (eukaryotic translation initiation factor 1)
- SQSTM1 (sequestosome 1)
- HLA-A (major histocompatibility complex, class I, A)
- EGFR (epidermal growth factor receptor)
- MRPS6 (mitochondrial ribosomal protein S6)
- ADAMTS6 (ADAM metallopeptidase with thrombospondin type 1 motif 6)
- DIP2C (DIP2 acetate--CoA ligase C (putative))
- C1D (C1D nuclear receptor corepressor)
- MAP1B (microtubule associated protein 1B)
- ZBTB20 (zinc finger and BTB domain containing 20)
- RND3 (Rho family GTPase 3)
- GPRC5A (G protein-coupled receptor class C group 5 member A)
- P4HA2 (prolyl 4-hydroxylase subunit alpha 2)
- COPA (coat protein complex I subunit alpha)
- ARHGEF10 (Rho guanine nucleotide exchange factor 10)
- FBN1 (fibrillin 1)
- GULP1 (GULP PTB domain containing engulfment adaptor 1)
- CDH13 (cadherin 13)
- STEAP3 (STEAP3 metalloreductase)
- BACE2 (beta-secretase 2)
- MEIS2 (Meis homeobox 2)
- SLC5A3 (solute carrier family 5 member 3)
- LINGO2 (leucine rich repeat and Ig domain containing 2)
- IGFN1 (immunoglobulin like and fibronectin type III domain containing 1)
- RNF169 (ring finger protein 169)
- VEGFC (vascular endothelial growth factor C)
- LOC112694756 (uncharaterized LOC112694756)
- HERC4 (HECT and RLD domain containing E3 ubiquitin protein ligase 4)
- SHB (SH2 domain containing adaptor protein B)
- EPAS1 (endothelial PAS domain protein 1)
- GBE1 (1,4-alpha-glucan branching enzyme 1)
- GFPT1 (glutamine--fructose-6-phosphate transaminase 1)
- CD109 (CD109 molecule)
- HLA-C (major histocompatibility complex, class I, C)
- FRMD4A (FERM domain containing 4A)
- DLG1 (discs large MAGUK scaffold protein 1)
- LPP (LIM domain containing preferred translocation partner in lipoma)
- TTC3 (tetratricopeptide repeat domain 3)
- ITPR3 (inositol 1,4,5-trisphosphate receptor type 3)
- ZMIZ1 (zinc finger MIZ-type containing 1)
- JUN (Jun proto-oncogene, AP-1 transcription factor subunit)
- INSIG1 (insulin induced gene 1)
- SLC6A6 (solute carrier family 6 member 6)
- ABCA1 (ATP binding cassette subfamily A member 1)
- ITGA3 (integrin subunit alpha 3)
- PDXK (pyridoxal kinase)
- ANKIB1 (ankyrin repeat and IBR domain containing 1)
- DOCK5 (dedicator of cytokinesis 5)
- COL6A2 (collagen type VI alpha 2 chain)
- ARHGEF2 (Rho/Rac guanine nucleotide exchange factor 2)
- MBNL2 (muscleblind like splicing regulator 2)
- AFDN (afadin, adherens junction formation factor)
- MMP12 (matrix metallopeptidase 12)
- SEPTIN9 (septin 9)
- COL27A1 (collagen type XXVII alpha 1 chain)
- GOLGA2 (golgin A2)
- NUMA1 (nuclear mitotic apparatus protein 1)
- SEMA5A (semaphorin 5A)
- MARCKS (myristoylated alanine rich protein kinase C substrate)
- MTCL1 (microtubule crosslinking factor 1)
- APBB2 (amyloid beta precursor protein binding family B member 2)
- FLNA (filamin A)
- ACTG1 (actin gamma 1)
- SOD2 (superoxide dismutase 2)
- COL5A1 (collagen type V alpha 1 chain)
- TPM1 (tropomyosin 1)
- ENO2 (enolase 2)
- PPARD (peroxisome proliferator activated receptor delta)
- RNF213 (ring finger protein 213)
- BCL2L1 (BCL2 like 1)
- PGK1 (phosphoglycerate kinase 1)
- PALM2AKAP2 (PALM2 and AKAP2 fusion)
- MDM2 (MDM2 proto-oncogene)
- LHFPL2 (LHFPL tetraspan subfamily member 2)

Decreased expression (100):
DCBLD2 GAPDH CD44 ERRFI1 SPARC IFIT3 PLAT MT2A HSPA5 COL3A1 CALM2 S100A10 STAT1 SAMD9 ITGB1 CACNA2D3 COL5A2 IRF2BP2 NUCKS1 STC1 RPS2 FNDC3B LOX SEPTIN7 MYOF
SCD PLOD2 HSP90AA1 ASPH XPO1 TAX1BP1 CALM1 LHFPL6 CENPF CLTC GNB4 NAP1L1 CANX SEMA3C ACTR2 IL6ST ITGA2 RHOBTB3 BNIP3L RAI14 LDHA PICALM ARL6IP1 UBXN4 B2M
LRRC17 PRKD3 SVIL NEK7 FN1 CSNK1A1 SPDL1 SKP1 HMGB2 ZNF217 P4HA1 TOP2A MKI67 FCHSD2 H2AC6 EIF4G2 CAVIN1 ROCK1 S100A4 MB21D2 NPM1 IFIH1 CCL5 GOLT1B DSPP
PTGES3 POTEF SPATS2L VDAC1 KCNQ5 C1GALT1 CYTH3 ADAM10 NPEPPS IFIT2 ANLN UGCG SERINC1 HNRNPK LAMB1 CCT8 FAM13B MTDH CDC73 AP3S1 GOLIM4 TLN1 BMPR2 RPL37A HNRNPH1
